K562 DASATINIB 100NM 24H
Homo sapiens, Enrichr library Sciplex Drug Perturbation Signatures 2025

Set type: genes differentially expressed after treatment with a drug or compound
Resource: https://jaspar.elixir.no/

Up-regulated or higher (498):
AARS1, ABCA7, ABCA8, ABCB10, ABCB9, ABHD5, ABO, ACD, ACSF2, ACSM3, ACYP2, ADAMTS6, ADD2, AGPAT3, AGPAT4, AHNAK, ALAS2, ALDH5A1, ALS2, ANGEL2, ANK1, ANKMY1, ANKRD23, ANKRD36C, ANO10,
AOPEP, AP2A1, APOE, APOLD1, ARHGAP11B, ARHGAP12, ARHGAP15, ARHGAP28, ARHGEF7, ARID1A, ARID2, ARK2N, ARL2BP, ARL6IP6, ASAP1, ATAD2, ATF7IP2, ATP11B, ATP7B, ATP9B, ATXN7L1, AUH, BBX, BCAS3, BICRAL,
BLTP3A, BLVRB, BMPR2, BNIP3L, BRAF, BSG, CA8, CADM2, CAMKK2, CAPN7, CASTOR2, CBFA2T2, CCM2, CCND3, CDC27, CDC42SE2, CDYL, CEP104, CEP57L1, CFAP44, CHD1L, CHPT1, CLIC4, CLTCL1, CMC4,
CNNM2, CNOT10, CNTNAP2, COG5, COL18A1, COMMD1, COPS3, CPEB1, CPED1, CPQ, CR1L, CRBN, CREB1, CREB3L2, CREBBP, CRPPA, CRTC1, CTSB, CTSD, CUL7, CUX1, CYBRD1, CYFIP1, DAND5, DCAF6,
DCUN1D4, DENND1B, DENND4A, DENND4C, DENND5B, DHRS3, DIS3L, DMD, DMXL1, DMXL2, DNAAF9, DNAJC1, DNAJC6, DOCK9, DOK7, DPF3, EDEM3, EEF2K, EHBP1L1, EIF2AK3, ELOVL6, ELP4, EPB41, EPB41L2, EPC2,
ERMAP, ESPN, ESYT2, EVI5, EXOC2, EXOC5, EZH1, FAM13B, FAM53C, FANCI, FAXDC2, FBXL17, FBXL20, FCHSD2, FER, FGGY, FHIT, FLOT2, FOXO3, FOXP1, FRRS1, FRYL, FYN, GAB3, GALK2,
GALNT10, GALNT6, GAPVD1, GARRE1, GATAD1, GATAD2B, GCNT2, GDA, GDNF, GDPD1, GDPD5, GFPT1, GLB1, GLYAT, GNPDA1, GOLGA2, GOLGB1, GOLM2, GOLPH3L, GPATCH1, GPATCH8, GPC5, GPCPD1, GRB2, GUSB,
GYPB, GYPE, H2AC6, H2BC15, H3C4, HACD3, HBA1, HBA2, HBE1, HBG1, HBG2, HBZ, HDAC9, HECTD4, HELZ, HERC1, HERC2, HIBADH, HIP1, HIRA, HLTF, HOMER2, IARS2, IGSF1, IKZF1,
INPP5B, INTS6L, IP6K1, IST1, KAT2B, KATNAL1, KCNT2, KDM4C, KDM6A, KEL, KIAA1328, KIAA1958, KLF1, KLHL18, KLHL22, KLHL24, KLHL28, KMT2C, KMT2E, LARP1, LCOR, LGR4, LMBRD1, LONP2, LPGAT1,
LRP5, LRRC7, LTBP1, MAP3K2, MAP3K20, MAP4K5, MAPK1, MAPK14, MAPRE3, MARK3, MAU2, MBD5, MBNL3, MBOAT2, MCF2L2, MCM3AP, MCU, MED13L, MFSD2B, MICAL2, MINK1, MISFA, MITF, MLLT10, MMAB,
MMS22L, MOB1B, MOGAT3, MPHOSPH9, MPPE1, MRPL13, MRPL48, MXD4, MYH10, MYO18B, MYSM1, N4BP2L2, NAPEPLD, NCKAP1L, NCOA1, NCOA4, NEB, NEBL, NEK7, NFIA, NLRP1, NOL4L, NPAT, NPEPPS, NPL,
NPRL3, NR2C2, NSMCE2, NUFIP2, NUMB, OGA, OSBPL5, PAFAH1B1, PARD3, PARVB, PCM1, PCMT1, PCNT, PCSK6, PCYOX1, PCYT1A, PDCD4, PDPR, PDS5A, PDSS2, PHC3, PHIP, PHKB, PICALM, PIGU,
PIK3CA, PIN4, PIP5K1B, PKNOX1, PLCB1, PLD3, PLEKHA5, PMEPA1, PNISR, POLG2, PPP1R12B, PPP1R21, PPP2R5C, PPP4R3B, PRKN, PSME3IP1, PTH2R, PTPN4, PTPRH, PUM1, PXMP4, QRICH1, R3HDM2, RAB11FIP3, RAB1A,
RAB3IP, RABGAP1L, RAPGEF2, RBM39, REDIC1, RELN, RESF1, REST, RFX7, RGS20, RHAG, RHCE, RHD, RICTOR, RNF115, RNF138, RNF19A, RNF215, RO60, ROBO2, RPL31, RPL37, RPRD1A, RPS17, RPS2,
RPS29, RPS3, RPS6KC1, RSF1, RSRP1, RTN3, RUNX1, SCLT1, SDHA, SDSL, SELENBP1, SEMA3A, SENP6, SEPTIN6, SESTD1, SH3GL1, SHB, SHLD1, SLC22A23, SLC22A4, SLC25A37, SLC2A1, SLC30A10, SLC44A5, SLC4A1,
SLC7A11, SLC9A8, SLCO1A2, SMAD2, SNAP29, SNTB2, SNX4, SORD, SOS2, SPATS2, SPECC1, SPG7, SPIDR, SPPL3, SPTA1, SPTB, SREBF2, SRSF4, SSBP3, SSH1, SSH2, SSX2IP, ST3GAL2, ST3GAL3, ST8SIA6,
STAG2, STK17B, STK24, STRN3, SUMF1, SYCP2, TAFA2, TANGO2, TANK, TAPBP, TATDN3, TBC1D12, TBC1D5, TBK1, TCEA1, TCF7L2, TEAD1, TEC, TESC, TFR2, THRAP3, TLCD4, TLK2, TMCO1, TMEM135,
TMEM143, TMEM164, TMEM245, TMEM63A, TMOD1, TNFRSF1B, TNRC18, TNRC6B, TOM1L2, TOP6BL, TPCN1, TRA2A, TRANK1, TRAPPC9, TRIM24, TRIM33, TRIP12, TSLIG1, TTC17, TTC3, TUSC3, TXNDC16, UBC, UBN2, UBR3,
UIMC1, UPF2, USP15, USP54, USP9X, VAC14, VPS13B, VPS13D, VPS9D1, VRK3, VTI1A, WAC, WBP4, WDR7, WIPF3, WNK1, WRN, WWP2, XPR1, YJU2B, YME1L1, YPEL1, YTHDC1, ZBTB20, ZEB2,
ZER1, ZFAND3, ZFP14, ZFPM1, ZFPM2, ZKSCAN8, ZMYM2, ZMYND8, ZNF100, ZNF207, ZNF251, ZNF33A, ZNF429, ZNF431, ZNF609, ZNF618, ZNF638, ZNF765, ZNF789, ZNF804B, ZNF83, ZNF846, ZSWIM8

Down-regulated or lower (497):
ABCF1, ACACA, ACBD6, ACSL4, ACTN4, ACTR3, ADAMTS14, ADAMTS3, ADD3, ADGRB3, ADGRE2, ADGRV1, AFF1, AHCYL1, AIG1, AK1, ALDH1A2, ANGPT1, ANKRD11, ANKRD17, AP2B1, AQR, ARHGAP21, ARHGAP6, ARIH1,
ARL15, ARPC5L, ASCC2, ASPH, ASPM, ATAD3B, ATG5, ATP13A3, ATP2A2, ATP2C1, ATXN2, BAZ1B, BCL2L1, BCOR, BLM, BMP2K, BRD4, BRIP1, BUB1, BUD23, BZW2, CALR, CALU, CAPN2, CAVIN1,
CBFA2T3, CBFB, CCAR1, CCDC47, CCDC57, CCNI, CCNY, CCSER2, CCT3, CCT4, CDC42BPA, CDKAL1, CENPF, CEP295, CEP85, CEP85L, CERS6, CFAP161, CHCHD2, CHD4, CHD8, CHST11, CLASP2, CLINT1, CLIP2,
CMBL, CMIP, CMSS1, CNKSR3, CNOT1, CNST, COLGALT1, CPEB4, CRKL, CSE1L, CSPP1, CTNNA1, CTPS1, CTSC, DCAF10, DCHS2, DDX10, DDX56, DENND5A, DIAPH1, DLGAP3, DNAJB6, DNAJC11, DNAJC2, DNMT1,
DNPEP, DOCK2, DYNC1H1, DYRK1A, EDARADD, EEF1D, EIF2B3, EIF3A, EIF3H, EIF3I, EIF4B, EIF4G1, EIF4G3, EIF5B, ELAPOR2, ELOF1, EMC3, ENO1, ENOX2, EPS15, ERBIN, ESRRB, ESYT1, ETV1, EXO1,
EXOC6, EZH2, F2RL3, FAF1, FAM222B, FBXL13, FGF13, FLNA, FLNB, FNBP4, FNDC3B, FOXJ3, FOXK2, FTO, FXR1, G3BP2, GAB2, GAPDH, GART, GATA2, GBE1, GDI2, GFOD1, GMPR, GOLGA4,
GON4L, GOT2, GPHN, GRID1, GSE1, GSPT1, H4C8, HADHA, HDAC4, HDLBP, HEATR1, HECTD1, HNRNPF, HNRNPU, HP1BP3, HSP90AA1, HSP90AB1, HSP90B1, HSPA4, HSPA9, HSPD1, HUWE1, HYCC2, IARS1, IFT88,
IGF2BP1, IGF2BP3, IMMP2L, INO80, INTS6, INTS9, IPO7, IPO9, IQGAP1, ITFG2, ITGA5, ITGB1, ITPR1, JMJD1C, KAT6A, KAZN, KCNQ5, KDM4B, KHDC4, KIF13A, KIF14, KIF18B, KIF2A, KIFC3, KLHDC10,
KNL1, KPNB1, KRT8, L2HGDH, LAPTM4B, LAPTM5, LARP4B, LATS1, LDAH, LDHA, LDLR, LIMS1, LIN28B, LNPEP, LRP8, LRPPRC, LRRC8B, LSG1, LTAP1, LUZP1, LYN, LYPLA1, LYRM7, MACF1, MACROD1,
MAML2, MAP3K14, MAP4K4, MAPK6, MBNL1, MCAM, MDN1, MED12, MEF2C, MEIS2, MFGE8, MFSD12, MKI67, MLXIP, MSI2, MSN, MTHFD1L, MUSK, MVD, MYB, MYCBP2, MYO19, MYO1D, MYO3B, N4BP2,
NAA15, NAA25, NAP1L1, NAV1, NCAM2, NCOA3, NDC1, NDUFS1, NEMP1, NF1, NFATC3, NFE2L2, NIBAN1, NKTR, NLN, NMT1, NMU, NOL10, NOL8, NOP58, NPM1, NR3C1, NSD1, NSD2, NUP205,
NUP210, NUP214, OLA1, OSBPL3, P2RX1, PAICS, PARK7, PBRM1, PDCD11, PDIA3, PDIA6, PDLIM5, PELI1, PHB1, PHF14, PHTF2, PIBF1, PIK3CB, PKM, PKP4, PLCL1, PLEC, POLA2, POLR1A, POTEF,
PPARGC1B, PPM1G, PPP1R9B, PPP3CA, PPP4R3A, PPP6R1, PPT1, PRKCA, PRKCB, PRKDC, PROC, PRR16, PRRC2A, PRRC2C, PSME4, PTBP1, PTP4A2, PTPN1, PTPN11, PTPN12, PTPN7, PTPRA, PUM3, PUS7, QSER1,
R3HDM1, RAB5A, RAB6A, RALGAPB, RANBP1, RASSF3, RAVER1, RBBP6, RBM15, RBMX, RC3H1, RCOR1, RERE, RFWD3, RHBDD2, RHOH, RIPOR3, RNF217, RNGTT, RPL15, RPL29, RPRD2, RPS5, RRAS2, RRP1B,
RTN4, RUVBL2, RYBP, SAMD4A, SCAF8, SCARB1, SCD, SCFD2, SCN9A, SEC11A, SEC24A, SEC24B, SELENOI, SEM1, SEPTIN11, SEPTIN9, SERBP1, SET, SETD2, SETD5, SF3A3, SFPQ, SH2B3, SIPA1L1, SLC25A2,
SLC29A2, SLC2A3, SLC35D4, SLC38A1, SLC6A6, SLC6A8, SMARCA4, SMARCC1, SMC1A, SMC4, SMC6, SMG5, SMIM44, SMYD3, SND1, SNRNP70, SON, SORCS1, SORT1, SPRED1, SPRED2, SPTBN1, SQLE, SQSTM1, SRBD1,
SRMS, SRP72, SRPK1, SRPK2, SRRM1, SRRM2, SSR1, SSR2, SSR3, ST6GAL1, STARD7, STAT5A, STON2, STRIP2, STXBP5, SUGP2, SUPT6H, SUSD1, SUSD6, TAC4, TAF2, TAF4B, TAGLN2, TAOK1, TAOK3,
TASOR2, TBC1D14, TFCP2, TGFB1, TGFBR3, THADA, THOC2, TIMP1, TLN1, TMED5, TMPO, TNNT1, TNPO2, TNPO3, TOMM20, TOP2A, TPM3, TPR, TPST2, TRAF3, TRAP1, TRAPPC12, TRIM44, TRPC1, TSC22D2,
TSEN2, TTC27, TUBA1B, TUBB, TXNRD1, TYW1B, U2SURP, UBA2, UBA6, UBAC2, UBE2G1, UBE2G2, UBE2L3, UBE2N, UBE3C, UBR4, UBTF, UBXN7, UHMK1, URB1, USP14, USP32, USP48, USP6NL, VAPA,
VARS1, VCL, VIM, VKORC1L1, WDR33, WSB1, WWC2, XKR3, XPO5, XPO6, XPO7, XRCC2, XRCC6, YARS1, YES1, YIF1B, YWHAE, ZC3H4, ZC3HAV1, ZFR, ZNF175, ZNF562
